Organism: Homo sapiens
Source: Enrichr library LINCS L1000 Chem Pert
Set type: genes differentially expressed after treatment with a drug or compound
Resource: https://clue.io/

Up-regulated or higher (75):
- AKAP8L (A-kinase anchoring protein 8 like)
- ATF3 (activating transcription factor 3)
- BAG3 (BAG cochaperone 3)
- BMP7 (bone morphogenetic protein 7)
- CCND1 (cyclin D1)
- CD9 (CD9 molecule)
- CEMIP (cell migration inducing hyaluronidase 1)
- CHAC1 (ChaC glutathione specific gamma-glutamylcyclotransferase 1)
- CLPTM1 (CLPTM1 regulator of GABA type A receptor forward trafficking)
- COL2A1 (collagen type II alpha 1 chain)
- COL6A2 (collagen type VI alpha 2 chain)
- COXFA4L2 (cytochrome c oxidase hypoxia associated subunit FA4L2)
- DHRS2 (dehydrogenase/reductase 2)
- DSG3 (desmoglein 3)
- EGR1 (early growth response 1)
- FOSL1 (FOS like 1, AP-1 transcription factor subunit)
- GABPB1 (GA binding protein transcription factor subunit beta 1)
- GADD45A (growth arrest and DNA damage inducible alpha)
- GADD45B (growth arrest and DNA damage inducible beta)
- GARS1 (glycyl-tRNA synthetase 1)
- GNA15 (G protein subunit alpha 15)
- H1-2 (H1.2 linker histone, cluster member)
- H2BC12 (H2B clustered histone 12)
- H2BC12L (H2B clustered histone 12 like)
- H2BC5 (H2B clustered histone 5)
- H2BC8 (H2B clustered histone 8)
- HERC5 (HECT and RLD domain containing E3 ubiquitin protein ligase 5)
- HMOX1 (heme oxygenase 1)
- HOMER3 (homer scaffold protein 3)
- HSPA1A (heat shock protein family A (Hsp70) member 1A)
- HSPH1 (heat shock protein family H (Hsp110) member 1)
- IL13RA2 (interleukin 13 receptor subunit alpha 2)
- INPP4B (inositol polyphosphate-4-phosphatase type II B)
- ISG20 (interferon stimulated exonuclease gene 20)
- ITGA6 (integrin subunit alpha 6)
- KLK10 (kallikrein related peptidase 10)
- KLK11 (kallikrein related peptidase 11)
- KRT6A (keratin 6A)
- KRT6B (keratin 6B)
- LAD1 (ladinin 1)
- LAMP3 (lysosome associated membrane protein 3)
- LHFPL2 (LHFPL tetraspan subfamily member 2)
- MAP4K4 (mitogen-activated protein kinase kinase kinase kinase 4)
- MAPK13 (mitogen-activated protein kinase 13)
- MAST2 (microtubule associated serine/threonine kinase 2)
- MCOLN1 (mucolipin TRP cation channel 1)
- MT1M (metallothionein 1M)
- MX2 (MX dynamin like GTPase 2)
- MYBL1 (MYB proto-oncogene like 1)
- NBPF10 (NBPF member 10)
- NFKB2 (nuclear factor kappa B subunit 2)
- NPC1 (NPC intracellular cholesterol transporter 1)
- OASL (2'-5'-oligoadenylate synthetase like)
- ODC1 (ornithine decarboxylase 1)
- OLFML2B (olfactomedin like 2B)
- PHGDH (phosphoglycerate dehydrogenase)
- PHLDA1 (pleckstrin homology like domain family A member 1)
- PI3 (peptidase inhibitor 3)
- PLAU (plasminogen activator, urokinase)
- PODXL (podocalyxin like)
- PPP1R15A (protein phosphatase 1 regulatory subunit 15A)
- PRSS21 (serine protease 21)
- RELB (RELB proto-oncogene, NF-kB subunit)
- RND3 (Rho family GTPase 3)
- S100A2 (S100 calcium binding protein A2)
- SERPINE1 (serpin family E member 1)
- SLC6A8 (solute carrier family 6 member 8)
- SLCO4A1 (solute carrier organic anion transporter family member 4A1)
- SPRR1A (small proline rich protein 1A)
- SPRR3 (small proline rich protein 3)
- TMEM158 (transmembrane protein 158)
- TNFRSF10B (TNF receptor superfamily member 10b)
- TNFRSF12A (TNF receptor superfamily member 12A)
- TUFT1 (tuftelin 1)
- VEGFA (vascular endothelial growth factor A)

Down-regulated or lower (136):
- ABCC3 (ATP binding cassette subfamily C member 3)
- ADD3 (adducin 3)
- ADH1B (alcohol dehydrogenase 1B (class I), beta polypeptide)
- ADH1C (alcohol dehydrogenase 1C (class I), gamma polypeptide)
- ADO (2-aminoethanethiol dioxygenase)
- AHR (aryl hydrocarbon receptor)
- AKR1C1 (aldo-keto reductase family 1 member C1)
- AKR1C3 (aldo-keto reductase family 1 member C3)
- ALDH3A1 (aldehyde dehydrogenase 3 family member A1)
- AMIGO2 (adhesion molecule with Ig like domain 2)
- ANK3 (ankyrin 3)
- ANXA4 (annexin A4)
- APOD (apolipoprotein D)
- ARHGDIB (Rho GDP dissociation inhibitor beta)
- ARHGEF3 (Rho guanine nucleotide exchange factor 3)
- ARL4C (ARF like GTPase 4C)
- ASPH (aspartate beta-hydroxylase)
- ATP5ME (ATP synthase membrane subunit e)
- B4GALT5 (beta-1,4-galactosyltransferase 5)
- BAD (BCL2 associated agonist of cell death)
- BAMBI (BMP and activin membrane bound inhibitor)
- BEX1 (brain expressed X-linked 1)
- C3 (complement C3)
- C7 (complement C7)
- CALD1 (caldesmon 1)
- CAMK2N1 (calcium/calmodulin dependent protein kinase II inhibitor 1)
- CAV2 (caveolin 2)
- CD24 (CD24 molecule)
- CD52 (CD52 molecule)
- CDK1 (cyclin dependent kinase 1)
- CDKN2C (cyclin dependent kinase inhibitor 2C)
- CEACAM6 (CEA cell adhesion molecule 6)
- CES1 (carboxylesterase 1)
- CFH (complement factor H)
- CFI (complement factor I)
- CKLF (chemokine like factor)
- CLU (clusterin)
- COL1A1 (collagen type I alpha 1 chain)
- COL1A2 (collagen type I alpha 2 chain)
- COL3A1 (collagen type III alpha 1 chain)
- COL4A3 (collagen type IV alpha 3 chain)
- COX6B1 (cytochrome c oxidase subunit 6B1)
- CP (ceruloplasmin)
- CRIP1 (cysteine rich protein 1)
- CTSC (cathepsin C)
- CXCL14 (C-X-C motif chemokine ligand 14)
- CYB5A (cytochrome b5 type A)
- CYP4F3 (cytochrome P450 family 4 subfamily F member 3)
- DCUN1D4 (defective in cullin neddylation 1 domain containing 4)
- DMAC2L (distal membrane arm assembly component 2 like)
- DPYD (dihydropyrimidine dehydrogenase)
- DPYSL2 (dihydropyrimidinase like 2)
- ELF3 (E74 like ETS transcription factor 3)
- ENC1 (ectodermal-neural cortex 1)
- ENPP2 (ectonucleotide pyrophosphatase/phosphodiesterase 2)
- F12 (coagulation factor XII)
- FGA (fibrinogen alpha chain)
- FGB (fibrinogen beta chain)
- FHL1 (four and a half LIM domains 1)
- FLRT3 (fibronectin leucine rich transmembrane protein 3)
- GATM (glycine amidinotransferase)
- GCLC (glutamate-cysteine ligase catalytic subunit)
- GNG11 (G protein subunit gamma 11)
- GPR37 (G protein-coupled receptor 37)
- GULP1 (GULP PTB domain containing engulfment adaptor 1)
- HPGD (15-hydroxyprostaglandin dehydrogenase)
- HS3ST1 (heparan sulfate-glucosamine 3-sulfotransferase 1)
- IGFBP3 (insulin like growth factor binding protein 3)
- IGFBP7 (insulin like growth factor binding protein 7)
- IPO5 (importin 5)
- JAG1 (jagged canonical Notch ligand 1)
- KCTD12 (potassium channel tetramerization domain containing 12)
- LAMC1 (laminin subunit gamma 1)
- LEPR (leptin receptor)
- LGR4 (leucine rich repeat containing G protein-coupled receptor 4)
- MAGED1 (MAGE family member D1)
- MANSC1 (MANSC domain containing 1)
- MBP (myelin basic protein)
- MEGF9 (multiple EGF like domains 9)
- MMP7 (matrix metallopeptidase 7)
- MYH10 (myosin heavy chain 10)
- NDUFA2 (NADH:ubiquinone oxidoreductase subunit A2)
- NEDD9 (neural precursor cell expressed, developmentally down-regulated 9)
- NLGN4X (neuroligin 4 X-linked)
- NOVA1 (NOVA alternative splicing regulator 1)
- NQO1 (NAD(P)H quinone dehydrogenase 1)
- NR2F1 (nuclear receptor subfamily 2 group F member 1)
- NREP (neuronal regeneration related protein)
- NRP1 (neuropilin 1)
- NSG1 (neuronal vesicle trafficking associated 1)
- OLFM4 (olfactomedin 4)
- PAIP1 (poly(A) binding protein interacting protein 1)
- PGM1 (phosphoglucomutase 1)
- PLA1A (phospholipase A1 member A)
- PLAAT4 (phospholipase A and acyltransferase 4)
- PLSCR4 (phospholipid scramblase 4)
- PNMA2 (PNMA family member 2)
- POLR2I (RNA polymerase II subunit I)
- PON2 (paraoxonase 2)
- PON3 (paraoxonase 3)
- PRSS23 (serine protease 23)
- PTGDS (prostaglandin D2 synthase)
- PTGIS (prostaglandin I2 synthase)
- PTGS2 (prostaglandin-endoperoxide synthase 2)
- PXMP2 (peroxisomal membrane protein 2)
- RAP1GAP (RAP1 GTPase activating protein)
- RBM3 (RNA binding motif protein 3)
- RNASE4 (ribonuclease A family member 4)
- RTN1 (reticulon 1)
- SEC23A (SEC23 homolog A, COPII component)
- SLC16A4 (solute carrier family 16 member 4)
- SNAP25 (synaptosome associated protein 25)
- SPARC (secreted protein acidic and cysteine rich)
- SPTSSA (serine palmitoyltransferase small subunit A)
- SRI (sorcin)
- STMN1 (stathmin 1)
- STS (steroid sulfatase)
- SUB1 (SUB1 regulator of transcription)
- SULF1 (sulfatase 1)
- SYBU (syntabulin)
- SYT1 (synaptotagmin 1)
- TBC1D9 (TBC1 domain family member 9)
- TCIM (transcriptional and immune response regulator)
- TF (transferrin)
- TFPI2 (tissue factor pathway inhibitor 2)
- TGFBR2 (transforming growth factor beta receptor 2)
- TM4SF1 (transmembrane 4 L six family member 1)
- TMC5 (transmembrane channel like 5)
- TMX4 (thioredoxin related transmembrane protein 4)
- TOP2A (DNA topoisomerase II alpha)
- TSPAN13 (tetraspanin 13)
- TSPAN6 (tetraspanin 6)
- UBR7 (ubiquitin protein ligase E3 component n-recognin 7)
- UCHL1 (ubiquitin C-terminal hydrolase L1)
- WFDC2 (WAP four-disulfide core domain 2)
- ZBTB18 (zinc finger and BTB domain containing 18)

Gene set: LJP006 A549 24H-withaferin-a-3.33
